CPC013 ASC 24H-BRD-K68202742 (trichostatin a)-10.0
Homo sapiens, Enrichr library LINCS L1000 Chem Pert

Set type: genes differentially expressed after treatment with a drug or compound
Resource: https://clue.io/

Up-regulated or higher (168):
ABCD1, ACAT2, ACOT9, ACOX1, ACRV1, ADCY9, AGPAT1, AHNAK, AKR1C3, AKT1, ALDH3A1, ALDH7A1, ALMS1, ANGPTL2, AOX1, APAF1, APOE, AQP1, ARHGAP11A, ARHGAP26, ARID1A, ARID5B, ARL4C, ARNT, ARRB2,
ASS1, ATXN10, ATXN2L, BABAM2, BAP1, BCL7C, BICD2, BPI, C1QB, C6orf120, C6orf62, C9ORF38, CACNA1D, CALM1, CALM3, CAMK2B, CARMIL1, CBFB, CBX1, CCDC22, CCND2, CCR1, CCR9, CDC25A, CDKN2D,
CDO1, CHERP, CHIC2, CHST4, CIB2, CLDN7, CLEC16A, CMPK1, COL1A1, CORIN, CPNE3, CREBL2, CSF2RA, CST8, CYP1B1, DAG1, DCBLD2, DCUN1D4, DDX42, DDX52, DHRS12, DHRS9, DKC1, DKK3, DMTN,
DMWD, DNAH6, DNAJC15, DNPH1, DPT, DPY19L2P2, DR1, DUSP1, DYRK1B, ECPAS, EED, EHD4, EI24, ELK1, EMC7, EPB41L1, EPS8L1, ERBB3, ERG, FBXO24, FCN1, FKBP6, FLAD1, FMO2, FSHB,
GALR2, GAR1, GHR, GINS2, GNAI3, GNAS, GOLGA1, GP9, GRIN1, GSTA4, GTF2E2, HADHA, HAVCR1, HMOX2, HNRNPL, HOXA11, HSPH1, IGHM, INPP1, JAG2, KIAA0319L, KNOP1, KRIT1, LST1, MAP3K4,
MELK, MIF, MINDY1, MTERF3, MTF2, NFATC3, NSUN6, NT5DC2, NUDCD3, PCM1, PGM1, PHKB, PIN1P1, PLXND1, PNP, PPIG, PPP1R3D, PPP6R1, PROS1, PSME2, PSME3IP1, PTK2B, PTPRF, RAB3GAP2, RAD50,
RASA1, RELB, RETREG2, RMC1, SLC14A2, SLC17A7, SLC25A4, SLC35F6, SMC1A, SPAG7, SRCAP, TAF1A, TCP10L3, TEDC2, TLL2, TNFRSF4, TOR1A, ZNF586

Down-regulated or lower (233):
DNAJC6, CLU, ALX3, BCR, ANKRD2, CHD4, ALDH1A3, ERGIC3, ASPN, COA1, VENTXP1, ARB2A, ARL4A, ARL3, NRF1, SF1, HDAC6, FOXG1, ARHGAP25, ACVR1, BBS10, CYP2E1, CCDC81, ATP6V1E1, CREB1,
PMM2, DICER1, IFT81, EIF5B, BLCAP, CTDP1, BOP1, CES3, GNAT1, CEP76, CPA2, CCT8L2, CHN2, BAZ2A, CLTB, ADSL, CD24, IGLV6-57, NSUN3, MEP1A, APOC4, GFAP, ING1, KNG1, ADGRE3,
MMP2, CEP43, CAD, GRM5, FAM53B, ALMS1, GLOD4, LYRM1, PTGDR, IFNA14, IER3IP1, APEH, ANKRD12, PREPL, SYT11, HSD17B11, FUT2, CR2, CDC14B, IFNGR1, NUP133, DYNC2LI1, AMD1, ADD3, CALML5,
HAX1, IFRD1, ASGR1, ALG12, DGCR6L, AURKA, CNOT7, ZNF821, TANC2, CYTH2, EPS15, ADRB3, DEFB1, RITA1, C1orf56, C6orf62, BPHL, PSMB1, OGT, CHD7, ARHGAP33, PPP1R14B, ACTR2, RNMT, ZC2HC1C,
CYTH1, TAPBPL, DMAC2L, CAMK2G, CDC14A, NPR2, MNAT1, UTP25, BTBD3, LPCAT4, CALY, IGFBP1, PLXNA1, OR1A2, DNAH9, HUWE1, CDK6, PPAN, APRT, BAMBI, APC2, ASMT, MSH6, IL22RA1, ELP1,
BUB1, CAPZB, SPICE1, REG1CP, ABCE1, ATXN3, TOX4, ID3, GLRX5, NTRK2, PDZK1, LAMP5, TIMM17B, CIZ1, BAD, COX7C, NAV2, ICAM3, CD52, CYP1A1, BMP3, NPRL2, CTSE, GPATCH3, TBL1Y,
PIGV, PVT1, ATXN2, DPYSL4, SH3BP5, MAP2K2, ADAMTS8, SIGLEC8, ELK4, CA4, CROCCP3, APOBEC3G, ANK2, EP300, CLN3, WASF3, BTNL2, CD247, BRCA2, MYL9, ADCY2, LINC01565, DUSP4, GJB5, CLTA,
AASDHPPT, PPP1CA, ATP8A1, EPRS1, APOD, CDC16, ARL2BP, ANP32A, AARS1, AGER, WSB1, ALOX5AP, IL1A, IQGAP1, USP14, UQCRC2, GABPA, RFX5, CD40, CASKIN2, FZD1, MFSD1, DRD2, CFLAR, IGFALS,
AASS, BAG3, INF2, STAT5B, C2CD2, PCLAF, KNL1, TPI1, DCK, HLA-DMA, ADAR, HBB, TBC1D19, JPT2, HOXA6, CD81, EIF3M, TBC1D1, RECK, OXSM, CCZ1, MVB12B, NPRL3, TCF12, BICD2,
B9D2, ATRAID, ASGR2, ERG28, MAPKAPK2, PSTPIP1, FEV, CXXC1
